Set: BMPR1A knockdown 96h A549
Species: Homo sapiens
Database: Enrichr library L1000 Kinase and GPCR Perturbations
Set type: genes differentially expressed after knockdown, knockout, mutation or overexpression of the named gene
Resource: https://clue.io/

Up-regulated or higher (300):
CD84, OR1E1, FAM215A, TAAR2, ERICH1, WRNIP1, QTMAN, BTK, KIAA0408, ARHGEF15, MED31, BRS3, DOCK5, PFDN4, TMEM212, SPAG11A, CTDSPL, CT55, ZNF394, RLBP1, STEEP1, IL17A, GPR63, MPL, LOC100131510,
UBC, HNF4A, OR7A17, KCNJ5, NR5A1, INE1, FAM76A, MYCNOS, ZNRF4, HUS1, WSCD2, TRBC2, CHAT, KLHL35, TBX6, PKDREJ, PRPF6, DPP6, C1orf35, RNF5, SLC9A5, DOT1L, RETREG2, CNNM1, EIF5B,
HS3ST3B1, THRA, DGKG, ABCD4, SPTLC3, CARD9, ZNF550, RPL37, SOX15, PEX16, LILRB5, DNAAF8, ADAM3A, OR2S2, WNT11, TAOK2, OPRD1, AGFG2, HES2, CIRSR, RORB, SLC2A4, TNNI3K, SARDH, KRIT1,
PFN1, FRMD4B, CACNG2, ELF4, PTGER1, NEU3, EFNB1, SP3P, RPL10, SIM1, ABCC9, RPS15, HRH2, MAPK4, SRP14, PHLDB1, LYZL6, CD209, EDA, MAPRE2, SLC6A2, MIP, GRIA1, YIPF4, MRGBP,
ICAM3, PLEKHG3, PSG3, ZNF79, LINC01565, ZNF324, ACOT11, SLC25A42, RAB2A, ARHGAP1, GOLGA6A, PPAN, GPX5, SLC67A1-AS, AOC2, SLC22A2, ADRM1, SLIT3, TNXB, LRRN2, PDE6B, SOCS1, OSBPL7, DLGAP1, GDF5,
PTK6, SIGLEC8, CTIF, KLHL18, DAGLA, CCDC82, AP5Z1, SAG, OXCT1, CEP41, IKZF2, NCR2, UBE4B, H2AC4, ADD2, GUCY2D, CMKLR1, HTR1E, RBMXL2, PDGFB, VENTX, NHEJ1, PRPS1L1, CPTP, OR1F2P,
KCNIP2, ACVR1B, TCL1B, SCIN, ADRA2B, GAS8-AS1, CCIN, ATXN8OS, NDOR1, SLC38A7, MMP2, HSPA12A, SUGP1, KRT37, ADAMTS6, PDX1, CEP104, OR2B2, BTRC, RECK, LPCAT4, MAGOH2P, KRT19P2, LOC100128640, FLJ20712,
TCN2, ITSN1, KIR2DS3, ZNF576, SPIN2A, ATF7, WDR44, CACNA1C, OMP, GUCY2C, NDUFAF7, OTOF, RAB6B, VPS50, KRTAP1-3, SPINT3, OPN1SW, MARK2, SYT12, RIMS2, CSF2, FLJ11292, PGK2, TAS2R13, PCDHA10,
CYP2R1, DRICH1, C2CD2L, PAX4, VAV2, TNR, VPS11, INSL6, KIR2DS4, RNASEL, THPO, PHKG2, P2RX2, CRYBG2, ZKSCAN5, FASTKD2, AK5, MUC6, KIAA1614, SSX7, MYCN, FAM66D, LINC00474, AGRP, FBXO22,
LOC100130331, FLRT1, MMP27, IFNA16, LFNG, HCG9, RGS7, RFX3, MTRF1L, ZNF224, B3GALT4, RRH, GSTCD, LCOR, MT4, TBXA2R, AGGF1, MOCS3, RIOK3, CA5BP1, HNF4G, ATF6B, NR3C1, NIPAL3, DLC1,
PEX26, RPL9, ZNF816, SLC4A5, TAS2R8, PARP3, AVPR1A, SPAG11B, RAPGEF3, HRH3, TMEM143, TINAGL1, MYT1, ZNF446, RERGL, IQSEC2, MED14, AQR, KCTD17, GJC2, ATP4A, ACTL7A, CALML3, BTNL3, TMC7,
FAM204A, CRYBB1, ACKR5, INPP5K, DUSP21, SLC7A5, RAB40A, ATP1B2, MYBBP1A, CYLC2, TP63, PTCH2, MON1B, ZNF154, GAGE1, GRM5, SHOX, MIER2, EMX1, SLC39A9, SLC12A3, ESS2, FLJ11710, H3C12, TAS2R7

Down-regulated or lower (300):
A4GALT, ABCA3, ABCA7, ABI2, ACADS, ACIN1, ADAM2, ADRA1A, ADRA1B, AGO1, AGPAT1, AKAP10, AKAP11, ANK1, ANXA2, APAF1, ARID1A, ARIH2, ASIC3, ASIC4, ASMT, ATAD3A, ATAD5, ATAT1, ATP11A,
ATP2B3, ATP9B, ATXN2L, AUNIP, BFSP1, BLMH, BMP3, BRD7P3, BRSK2, BTBD2, BUB1, C19orf73, CA5A, CABP2, CACNB1, CACTIN, CCDC28B, CCDC40, CCDC70, CCHCR1, CDC25B, CDC25C, CDK1, CDK13, CDKL5,
CEBPB, CELSR1, CEMP1, CENPF, CENPM, CENPO, CENPT, CFAP410, CFAP46, CHAF1A, CHAF1B, CHERP, CHMP4A, CHTOP, CLBA1, CLIP4, COL19A1, COX10, CRACDL, CREBBP, CRELD1, CRYGC, CTBS, DAB1, DCAF15,
DCAKD, DDO, DDX28, DGKE, DHX29, DICER1, DIO3, DNMT3L, DPY19L1P1, DRG2, DUS2, DVL2, DYRK1A, EFCAB11, EIF4G2, ENTPD2, EP400, EPOR, ERI2, ETV2, EVI5, EXOC6B, EXOG, F2RL3, FAM13A,
FANCA, FGF18, FGF22, FMNL1, FOXM1, FXN, FXR2, FZD8, FZR1, GABARAP, GABRR2, GIN1, GIPR, GLRA1, GNAS, GOLGA2P5, GPRIN2, GPSM3, GRIP1, GRIP2, GRTP1, GTSE1, GUCA1B, GUCY1B2, H1-10,
H2AX, H2BC15, HDAC6, HJURP, HTR5A, ICA1, IDI2-AS1, INSRR, INTS15, KCNA2, KDM4B, KDM4D, KIAA0586, KIF15, KIF22, KIF2C, KIF4A, KIFC1, KLHL22, KSR1, KYAT1, LBX1, LENEP, LILRA1, LILRA2,
LILRB3, LOC100287590, LOC81691, LPAL2, LPAR2, LRRC14, LRRC75B, LUC7L, MAP2K2, MCMBP, METTL25B, MID1, MIOS, MKI67, MKRN2, MKRN7P, MLH3, MLL4, MOGS, MROH9, MTA2, MTNR1A, MXD3, MYC, MYF6,
MYH15, MYLK3, N4BP2L2-IT2, NAGA, NAGLU, NCAPH, NCOR1, NEUROD6, NFKB2, NFX1, NIN, NIPSNAP1, NKX6-1, NMRK2, NRF1, NUP205, NUP210, OCEL1, OPRM1, ORC6, OTUD7B, PATZ1, PCBD1, PCDHA5, PCF11,
PELP1, PES1, PEX7, PHTF2, PIERCE1, PIGO, PIWIL1, PKMYT1, PLA2G3, PLPPR2, PNPLA3, POLG, POLR3F, PPIL6, PRAMEF12, PRKY, PROSER1, PTGS2, PTPN18, PTPRS, QPCTL, RAB11FIP3, RAF1, RALGAPA1, RALGPS1,
RANBP10, RAP2A, RBMS2, RCAN3, RECQL5, RMND5B, RPL23AP53, RPLP0, RPS6, RSPH14, S100A6, SAMD14, SAP30, SBNO2, SDHB, SEPHS1, SERGEF, SLC11A2, SLC24A1, SMAD6, SMO, SNPH, SOCS3, SORD, SOX14,
SPACA1, SPAG5, SPATA6L, STAMBP, STIL, STMN1, STUB1, SYNRG, TADA3, TBCD, TCF3, TDP1, TDRD3, TFAP4, THOC5, TIMELESS, TNKS, TONSL, TOP3A, TROAP, TTC19, TTC21B, TTLL3, TUB, TUBB7P,
TULP1, TXNRD3, UBE2I, UBOX5, UCP3, UGGT1, ULK2, USP21, VAX2, WDR59, WNT8B, YJU2, YY1, ZBTB22, ZBTB5, ZIC4, ZMYM3, ZNF174, ZNF280B, ZNF335, ZNF467, ZNF76, ZNF771, ZNF839, ZSCAN12
